Gene set: Almonertinib (hydrochloride)_KATO III
Species: Homo sapiens
Database: Harmonizome dataset Tahoe Therapeutics Tahoe 100M Perturbation Atlas
Description: Almonertinib (hydrochloride) perturbation in KATO III cell line (Tahoe Therapeutics)
Set type: drug perturbation
Association: gene-drug perturbation associations by differential expression of gene following drug perturbation
Measurement: gene expression by RNA-seq

Increased expression (100):
- GMDS (GDP-mannose 4,6-dehydratase)
- MAML2 (mastermind like transcriptional coactivator 2)
- POTEF (POTE ankyrin domain family member F)
- CTNNB1 (catenin beta 1)
- FGFR2 (fibroblast growth factor receptor 2)
- NPSR1 (neuropeptide S receptor 1)
- RPL35A (ribosomal protein L35a)
- AREG (amphiregulin)
- PTMA (prothymosin alpha)
- FLNB (filamin B)
- TPT1 (tumor protein, translationally-controlled 1)
- LCN2 (lipocalin 2)
- HSP90AA1 (heat shock protein 90 alpha family class A member 1)
- CEMIP (cell migration inducing hyaluronidase 1)
- EEPD1 (endonuclease/exonuclease/phosphatase family domain containing 1)
- ATP1B1 (ATPase Na+/K+ transporting subunit beta 1)
- RPS3 (ribosomal protein S3)
- C6orf132 (chromosome 6 open reading frame 132)
- BCL2L1 (BCL2 like 1)
- TNIK (TRAF2 and NCK interacting kinase)
- AGAP1 (ArfGAP with GTPase domain, ankyrin repeat and PH domain 1)
- MCU (mitochondrial calcium uniporter)
- FTL (ferritin light chain)
- RPL37A (ribosomal protein L37a)
- RPS12 (ribosomal protein S12)
- SLC2A1 (solute carrier family 2 member 1)
- RPS6 (ribosomal protein S6)
- ITGA6 (integrin subunit alpha 6)
- LMO7 (LIM domain 7)
- CEACAM5 (CEA cell adhesion molecule 5)
- TJP1 (tight junction protein 1)
- TMSB10 (thymosin beta 10)
- RUNX1 (RUNX family transcription factor 1)
- MBNL1 (muscleblind like splicing regulator 1)
- RPS25 (ribosomal protein S25)
- FNDC3B (fibronectin type III domain containing 3B)
- SLC20A2 (solute carrier family 20 member 2)
- VEGFA (vascular endothelial growth factor A)
- KLHL29 (kelch like family member 29)
- HLA-A (major histocompatibility complex, class I, A)
- MYOF (myoferlin)
- VMP1 (vacuole membrane protein 1)
- ZSWIM6 (zinc finger SWIM-type containing 6)
- COBL (cordon-bleu WH2 repeat protein)
- RPL9 (ribosomal protein L9)
- INTS6 (integrator complex subunit 6)
- B2M (beta-2-microglobulin)
- MYO1E (myosin IE)
- RPS17 (ribosomal protein S17)
- RPS8 (ribosomal protein S8)
- DSTN (destrin, actin depolymerizing factor)
- EHBP1 (EH domain binding protein 1)
- HMGA1 (high mobility group AT-hook 1)
- P4HB (prolyl 4-hydroxylase subunit beta)
- UBASH3B (ubiquitin associated and SH3 domain containing B)
- DOCK5 (dedicator of cytokinesis 5)
- PDLIM5 (PDZ and LIM domain 5)
- ANO1 (anoctamin 1)
- ARHGAP32 (Rho GTPase activating protein 32)
- AUTS2 (activator of transcription and developmental regulator AUTS2)
- NCOR2 (nuclear receptor corepressor 2)
- SETD5 (SET domain containing 5)
- MACC1 (MET transcriptional regulator MACC1)
- CUX1 (cut like homeobox 1)
- RCOR1 (REST corepressor 1)
- S100A6 (S100 calcium binding protein A6)
- SIK3 (SIK family kinase 3)
- LOC102724023 (glutamine amidotransferase class 1 domain containing 3B)
- CTBP2 (C-terminal binding protein 2)
- NCEH1 (neutral cholesterol ester hydrolase 1)
- CATSPERB (catsper channel auxiliary subunit beta)
- LRRFIP1 (LRR binding FLII interacting protein 1)
- EGR1 (early growth response 1)
- KLK10 (kallikrein related peptidase 10)
- RPL31 (ribosomal protein L31)
- IMMP2L (inner mitochondrial membrane peptidase subunit 2)
- PSMA7 (proteasome 20S subunit alpha 7)
- HDAC9 (histone deacetylase 9)
- SH3RF1 (SH3 domain containing ring finger 1)
- SYNE2 (spectrin repeat containing nuclear envelope protein 2)
- FBXO11 (F-box protein 11)
- RPL23 (ribosomal protein L23)
- ANXA1 (annexin A1)
- RRM2 (ribonucleotide reductase regulatory subunit M2)
- CDK6 (cyclin dependent kinase 6)
- RPS14 (ribosomal protein S14)
- EPS8 (EGFR pathway substrate 8, signaling adaptor)
- PTPRK (protein tyrosine phosphatase receptor type K)
- VCL (vinculin)
- KRT7 (keratin 7)
- YAP1 (Yes1 associated transcriptional regulator)
- RAB7A (RAB7A, member RAS oncogene family)
- SLCO1B3-SLCO1B7 (SLCO1B3-SLCO1B7 readthrough)
- ANXA3 (annexin A3)
- TAF15 (TATA-box binding protein associated factor 15)
- CYP3A5 (cytochrome P450 family 3 subfamily A member 5)
- ASPH (aspartate beta-hydroxylase)
- TRPS1 (transcriptional repressor GATA binding 1)
- RBCK1 (RANBP2-type and C3HC4-type zinc finger containing 1)
- PCBP2 (poly(rC) binding protein 2)

Decreased expression (100):
- HSPA5 (heat shock protein family A (Hsp70) member 5)
- HSP90B1 (heat shock protein 90 beta family member 1)
- PDIA4 (protein disulfide isomerase family A member 4)
- CEACAM6 (CEA cell adhesion molecule 6)
- H1-0 (H1.0 linker histone)
- AGR2 (anterior gradient 2, protein disulphide isomerase family member)
- RRBP1 (ribosome binding protein 1)
- HSD17B12 (hydroxysteroid 17-beta dehydrogenase 12)
- LOC112694756 (uncharaterized LOC112694756)
- SCD (stearoyl-CoA desaturase)
- CANX (calnexin)
- TMEM123 (transmembrane protein 123)
- EIF1 (eukaryotic translation initiation factor 1)
- GAPDH (glyceraldehyde-3-phosphate dehydrogenase)
- AHNAK (AHNAK nucleoprotein)
- KDM3A (lysine demethylase 3A)
- HLA-E (major histocompatibility complex, class I, E)
- ARL6IP1 (ARL6 interacting reticulophagy regulator 1)
- HLA-C (major histocompatibility complex, class I, C)
- PARP4 (poly(ADP-ribose) polymerase family member 4)
- SLC25A36 (solute carrier family 25 member 36)
- RB1CC1 (RB1 inducible coiled-coil 1)
- RAB1A (RAB1A, member RAS oncogene family)
- TAX1BP1 (Tax1 binding protein 1)
- TXNRD1 (thioredoxin reductase 1)
- ARFGEF2 (ARF guanine nucleotide exchange factor 2)
- FDFT1 (farnesyl-diphosphate farnesyltransferase 1)
- SLC7A11 (solute carrier family 7 member 11)
- TMSB4X (thymosin beta 4 X-linked)
- PNRC1 (proline rich nuclear receptor coactivator 1)
- YWHAZ (tyrosine 3-monooxygenase/tryptophan 5-monooxygenase activation protein zeta)
- EPCAM (epithelial cell adhesion molecule)
- PDIA3 (protein disulfide isomerase family A member 3)
- INSIG1 (insulin induced gene 1)
- GFPT1 (glutamine--fructose-6-phosphate transaminase 1)
- ASNS (asparagine synthetase (glutamine-hydrolyzing))
- EIF2AK1 (eukaryotic translation initiation factor 2 alpha kinase 1)
- IQGAP1 (IQ motif containing GTPase activating protein 1)
- ACSL3 (acyl-CoA synthetase long chain family member 3)
- S100A10 (S100 calcium binding protein A10)
- CD2AP (CD2 associated protein)
- HDLBP (high density lipoprotein binding protein)
- CLTC (clathrin heavy chain)
- SEL1L (SEL1L adaptor subunit of SYVN1 ubiquitin ligase)
- STAU1 (staufen double-stranded RNA binding protein 1)
- HYOU1 (hypoxia up-regulated 1)
- AKAP9 (A-kinase anchoring protein 9)
- LRRTM4 (leucine rich repeat transmembrane neuronal 4)
- DSG2 (desmoglein 2)
- UBE4A (ubiquitination factor E4A)
- RSL1D1 (ribosomal L1 domain containing 1)
- GARS1 (glycyl-tRNA synthetase 1)
- RAD21 (RAD21 cohesin complex component)
- ATF5 (activating transcription factor 5)
- SARAF (store-operated calcium entry associated regulatory factor)
- ITFG1 (integrin alpha FG-GAP repeat containing 1)
- ALDOC (aldolase, fructose-bisphosphate C)
- SKAP2 (src kinase associated phosphoprotein 2)
- CDK12 (cyclin dependent kinase 12)
- PPIB (peptidylprolyl isomerase B)
- ACSS2 (acyl-CoA synthetase short chain family member 2)
- CD164 (CD164 molecule)
- ANKHD1 (ankyrin repeat and KH domain containing 1)
- LMAN1 (lectin, mannose binding 1)
- RPLP1 (ribosomal protein lateral stalk subunit P1)
- TES (testin LIM domain protein)
- ZFR (zinc finger RNA binding protein)
- YWHAE (tyrosine 3-monooxygenase/tryptophan 5-monooxygenase activation protein epsilon)
- XPO1 (exportin 1)
- ACSL4 (acyl-CoA synthetase long chain family member 4)
- SPTBN1 (spectrin beta, non-erythrocytic 1)
- GSTP1 (glutathione S-transferase pi 1)
- AVL9 (AVL9 cell migration associated)
- RPL8 (ribosomal protein L8)
- JAK1 (Janus kinase 1)
- DEK (DEK proto-oncogene)
- CCDC146 (coiled-coil domain containing 146)
- SLC38A1 (solute carrier family 38 member 1)
- PIK3CB (phosphatidylinositol-4,5-bisphosphate 3-kinase catalytic subunit beta)
- CCDC47 (coiled-coil domain containing 47)
- NFE2L2 (NFE2 like bZIP transcription factor 2)
- MUC17 (mucin 17, cell surface associated)
- TNFRSF10B (TNF receptor superfamily member 10b)
- PRRC2B (proline rich coiled-coil 2B)
- GPX2 (glutathione peroxidase 2)
- ACSL1 (acyl-CoA synthetase long chain family member 1)
- PHF3 (PHD finger protein 3)
- EXPH5 (exophilin 5)
- TNKS (tankyrase)
- MSMO1 (methylsterol monooxygenase 1)
- TMEM45B (transmembrane protein 45B)
- COPB2 (coat protein complex I subunit beta 2)
- SLC31A1 (solute carrier family 31 member 1)
- BHLHE40 (basic helix-loop-helix family member e40)
- CBL (Cbl proto-oncogene)
- CLMN (calmin)
- TKT (transketolase)
- MYL12A (myosin light chain 12A)
- DENND4C (DENN domain containing 4C)
- ST13 (ST13 Hsp70 interacting protein)
